BRD-K13076765
Homo sapiens, Harmonizome dataset LINCS L1000 CMAP Chemical Perturbation Consensus Signatures

Set type: small molecule perturbation
Association: gene-small molecule associations by differential expression of gene following small molecule perturbation
Measurement: gene expression by L1000 assay

Increased expression (264):
KAT6B, ELL, LRRK1, SLC8A2, PPP1R10, PABPC4, EHD3, ACTN1, NOL9, ARHGEF2, ARID1A, CEBPD, MAST2, KCNN2, SERPINB2, PPP1R15A, LARP4B, CDC42BPB, FBXO46, P2RX1, GYPC, SLC2A3, AMPD2, PROM1, CHST1,
TAF6, TSPOAP1, ZNF444, PIM2, TNFAIP8, USP25, ADAMTSL3, LRRN2, C2CD3, POU2AF1, BTBD2, MYLK, GNB5, PRKD2, TESMIN, AP3D1, SERPINB10, SATB1, PLSCR4, SLC27A3, WHR1, GGA1, IL15RA, CSPP1, RBMS1,
MEFV, INTS11, LHPP, MSL1, ACIN1, DENND5A, FAM193A, DHDDS, TNPO3, NELFA, MACROH2A1, AMBRA1, JUP, PLCH1, FAM50B, ACTN4, ELMO1, KCNJ15, PDGFRB, ARID3A, KLF8, CPN1, KBTBD11, GATAD2A, FASTK,
WIPF2, MLXIP, KLC2, PIAS4, NUMA1, TNF, ZNF281, RPP38, SFI1, ANKRD11, ENTREP3, IQSEC3, JUND, PHC1, FAM174C, BBS1, DNAJA4, FOXJ2, RTL8C, BRD4, SPHK2, EPB41L1, SRRM2, MTUS2, ERBB4,
TUT4, UPF1, CCDC81, FARP1, MAPK7, MAP2K2, ERLIN2, EGLN1, RAB3B, UBE2J1, BCL11A, RNF208, TCL6, EIF3F, PGAP3, KLF7, DFFB, CDK14, PTCD1, CETN1, ARIH1, IER5, PLAA, GIGYF2, RPS20,
MYH9, STAP2, ATAD2B, ZNF507, RSRC2, PLAUR, ZNF767P, TCF20, APP, TMEM204, AGTR2, SQOR, NPHS2, REPIN1, STARD8, GORASP1, FLT1, ZBTB7A, SLC43A1, SCARF1, ZC3HAV1, VAV3, SEC62, MAP1S, SCMH1,
ZBTB40, NCOR1, SRSF4, NUCLEOLIN, RTF1, RERE, ZNF783, AKAP8, RAPGEFL1, PRTN3, MOGS, MPO, RIC3, SALL1, EIF4EBP1, JUN, TRAPPC6A, PEX14, OTUB1, IL1B, ARHGEF17, WDFY3, FAM32A, RAB36, PTBP1,
CDC42EP2, PARP6, CHD4, FAIM, OXSR1, ARHGAP44, RAB3GAP1, SEMA4A, CACTIN, YEATS2, TTC17, N4BP3, RIPK2, EIF4B, MAEA, NLRP3, USP47, GRB10, TADA2A, MEX3D, GPBP1L1, SSH3, MICAL1, AZU1, PPFIBP2,
LGR5, ATP1B1, INAVA, TNFRSF17, CEP104, RHO, RPAP1, MTA1, DEPDC5, RAB11FIP3, LDB2, DCTN1, SIRPB1, PIP5K1C, FRY, PRG2, CNNM2, MAPK14, SORBS2, EYA3, SCAMP5, RNF19B, RNF128, PPP1R11, CDC42SE1,
SRRM1, SETD5, PFN1, ANO1, INTS3, ZC3H4, DAZAP1, AVEN, BRD2, KCNH2, FKBP2, SIRAL2, IER3, TBC1D1, YWHAH, NBPF10, FSCN1, EIF4G3, SLC3A1, CLXN, FNDC3B, SYF2, UBXN7, LAD1, DMPK,
GNAZ, UPF2, ZNF282, CDK10, APLP1, GAS6, SUGP2, ICMT, GUCY1A1, SIRT6, TZMP1, PLPBP, CACNA1D, MIER2

Decreased expression (229):
HSDL2, SLC35A3, GALR1, PDCD2, FASTKD3, POU3F1, MICA, SNRNP27, PSMB9, SAR1B, RAB40AL, PSMA6, UFM1, CYP1A1, TMEM165, PARD6B, PEX13, MED4, DNAH17, ADIPOQ, GLO1, MICB, NAT1, TRPM8, PIWIL2,
IL13RA2, ASCC3, EBNA1BP2, GFRA2, RAB5IF, PBK, AP3S1, EMP2, HLA-DRB6, RMDN1, GGCT, CASP6, PPAT, GMFB, CMC2, MLXIPL, VAMP5, DYNLT1, PSMB1, CITED1, ATXN7L1, FEZ1, G3BP1, SLC25A20, TMBIM4,
IFI44, PSME2, ADRB2, NDUFA8, NDUFS6, RHBG, TMEM208, CIDEA, CARD14, VPS26A, COQ3, MED31, PKIA, KITLG, CRY1, TREX2, DECR1, PLA2G2A, CBFB, IDH3A, QKI, H2AP, EPB41L4A, NPFFR1, ABCD3,
ATP6V0B, TSPO, DCLRE1A, SC5D, ELOVL4, HCCS, RAE1, TMEM106C, DEK, S100A4, NEUROG2, PRIM2, ABCA8, HERC2P3, ACAT2, SYTL2, REEP5, PRPF40A, CCN5, UCHL3, IFI35, PAX7, ATOX1, PYGO1, DCTPP1,
BIRC5, PDPN, RAMP3, PREX2, BZW1, ELOC, WNT16, PSME1, ARHGAP28, KLHL11, SOHLH2, SKIC8, PARPBP, TMEM70, RGS17, COL19A1, COA1, ATP6V0A4, C4BPB, CEP55, SERPINA3, ACOT8, GSC2, INSL6, FAM162A,
FZD3, IBSP, RAN, SLC25A32, CIAO2B, CCT5, ISOC1, ANTXR1, ITGB8, HAPLN2, AIMP1, TRAPPC13, CIDEC, ADRB1, ADK, FGF18, ZNF440, PCDHA10, C17orf75, DNA2, BCAS3, TRAPPC2L, SLN, SPCS1, LCN1,
ANG, GPN3, ALG5, NXT1, POU3F2, HCFC2, NPBWR2, KDELR2, BPNT1, EOLA1, HADHA, CSRP3, TUBB2B, DCAF4, PRRX1, IFI30, SNX17, ITGB1BP1, PTPRZ1, EFNA2, SLC4A7, TSLIG2, HIGD1A, MTMR10, CBR3,
ZNF79, WDR25, TIMM22, FYN, POP4, DDX11, OMP, MRPS31, LBX1, PPIP5K2, MARCHF1, MYCN, METTL16, ADH5, SNRPG, OR3A2, MARCHF6, MLN, MLX, CRIP1, CNIH4, WIF1, DBF4B, BMAL1, TRIP13,
SH2D1A, KLHL1, OTULINL, XPO1, TMEM187, GOLGA2P5, TMEM50A, PRMT7, PRAMEF11, CDO1, TNFRSF1B, TYROBP, IFNW1, FAT4, FNTB, KATNA1, MPC1, UCN, MCTS1, LGALS3, GDAP1, PSMC2, LIFR, CKAP2, MTRR,
EDC3, SIX1, RDH14, MYH7
